Gene list: BRD-K71839385
Species: Homo sapiens
Database: Harmonizome dataset LINCS L1000 CMAP Chemical Perturbation Consensus Signatures
Set type: small molecule perturbation
Association: gene-small molecule associations by differential expression of gene following small molecule perturbation
Measurement: gene expression by L1000 assay

Increased expression (5):
- PIK3CA (phosphatidylinositol-4,5-bisphosphate 3-kinase catalytic subunit alpha)
- SLC1A3 (solute carrier family 1 member 3)
- P2RY1 (purinergic receptor P2Y1)
- ZFYVE9 (zinc finger FYVE-type containing 9)
- PTPRR (protein tyrosine phosphatase receptor type R)

Decreased expression (4):
TGFBR2, TNNI2, DCBLD2, PTPN14
